Organism: Homo sapiens
Source: Harmonizome dataset NIBR DRUG-seq U2OS MoA Box Gene Expression Profiles
Set type: drug perturbation
Association: gene-drug perturbation associations by differential expression of gene following drug perturbation
Measurement: gene expression by RNA-seq

Increased expression (1):
RHOG

Gene set: AE-15-HA32_1uM
Dose=1uM, (3S,4R)-3-hydroxy-2,2-dimethyl-4-(3-oxocyclopenten-1-yl)oxy-3,4-dihydrochromene-6-carbonitrile (Novartis, 129348)
Link: https://pubchem.ncbi.nlm.nih.gov/compound/129348
